# CPC007 HA1E 24H-ncgc00187945-01-10.0

Organism: Homo sapiens
Source: Enrichr library LINCS L1000 Chem Pert
Set type: genes differentially expressed after treatment with a drug or compound
Resource: https://clue.io/

Up-regulated or higher (87):
CCL22, ARHGAP33, EIF5A, IL16, SOX11, BMP7, IDH3A, EGOT, CLCN7, HLTF, IL12A, IFI44L, NRIP3, CYP2D6, AKT3, LOC440434, ZNHIT6, NPAS2, TAF6, GNAT1, BATF, APMAP, WNT7A, ZNF783, P2RY2,
MAPRE3, NPEPL1, RETREG2, CDK2, P2RY14, NOTCH1, EP400, ZNF79, REEP4, KLHDC8A, ARHGAP28, RREB1, GOLGB1, ECPAS, CR2, ALMS1, ZNHIT3, PKLR, CCHCR1, DSG2, CRK, TANC2, ADM, CRISP3, CLEC7A,
HBB, LOC145678, CFAP45, ESR1, ZNHIT2, EDA2R, CBFA2T2, PGM5, ABL1, CLPX, ODAD2, AMZ2, HLF, DICER1, DLGAP4, ALDH4A1, RPL18, INHBE, RPL39L, CA12, NOLC1, DNAJC9, NAXD, APOE, RPA1,
WSB2, EYA2, HDGFL3, CDC14B, ARIH2, BBS7, PPP2R5D, GMNN, MSH6, ZNF787, RBCK1, RASGRF1

Down-regulated or lower (45):
ACACA ANK1 AP3D1 APAF1 AQP1 ARID4A ARL3 ATP2A3 ATP6V0E1 ATRX BIRC3 CD8B CDC42BPA COCH CRYBB2P1 DDR1 DR1 DSP ELK4 FASTKD1 FBLN2 FCER1G FERMT2 FMO2 GAPDH
GORASP2 GOSR1 GP1BA GUF1 HHLA1 ISYNA1 LINC00472 ME2 MICALL1 NR4A2 NRIP1 PRNP PTMA TSKU UBR5 XBP1 ZNF10 ZNF821 ZNF83 ZNF862
